Gene set: BRD-K70511574_sunitinib_A375_24_h_0.04_um
Species: Homo sapiens
Database: Harmonizome dataset LINCS L1000 CMAP Signatures of Differentially Expressed Genes for Small Molecules
Set type: small molecule perturbation
Association: gene-small molecule associations by differential expression of gene following small molecule perturbation
Measurement: gene expression by L1000 assay

Increased expression (25):
RAB21, MAGEA3, MAGEA6, GSPT1, SRGN, EDNRB, INSM1, PCSK1, ID4, SESN1, ZMAT3, GDF15, CCND1, 1060P11.3, MAST2, DDX10, ZW10, SRRM2, TESK1, MAGEA12, IGKV4-1, GREM1, PODXL, CTSW, NNMT

Decreased expression (33):
CXCL12, CYP1B1, PPP2R3C, COL1A2, PTGIS, PLA2G2A, ALDH3A2, VCAN, PSD3, PPP3CB, SAT1, CFH, ENC1, ALDH2, RNASE4, CADM1, LYZ, GPX2, CILP, FBN2, SELENOP, MSMB, FOXG1, NQO1, PPIC,
RGS2, MRPS16, S100P, LMO4, CD52, YWHAE, MAP4K4, CHCHD7
